Set: GSE218060 7 V 4 DECITABINE HUMAN
Species: Homo sapiens
Database: Enrichr library RummaGEO DrugPerturbations 2025
Study: GSE218060
Set type: genes differentially expressed after treatment with a drug or compound
Resource: https://rummageo.com/

Up-regulated or higher (896):
FAM241A, ABHD17C, MPP3, H4C15, HOPX, SH3BP5, AP3M2, SP4, ACKR3, DRAXIN, AKTIP, CFAP73, PTPRJ, S100P, HELB, PRG2, APLF, GDF6, PLAAT4, CASP8, GPR65, NPIPB4, CTHRC1, CNN2, SLC1A3,
APOL1, MXRA7, SACK1B, CRYBA4, GLG1, TNFSF4, TRIM22, APOL6, PLAC8, HLA-A, LGSN, COTL1, CAV2, LITAF, ANKRD44, BST2, CD84, MRS2, DORIP1, TMEM181, TGFBR3, OGFRL1, FCER1G, NFILZ, INSYN1,
CFLAR, C1orf74, DPYD, ACOT9, MIMS2, RSAD2, MBOAT2, REEP5, LIMS1, MYO18B, CAMK1, ASAP2, JDP2, GLYATL2, SLC2A13, CNGB1, WNT2B, ATP1B1, TIGAR, KLRB1, RAP1B, TMBIM4, PARP8, SERPINB12, MYO9A,
SLC30A7, GBP2, NECTIN4, TGM5, PTPRG, HORMAD2, ADGRG1, MDFIC, USP46, VLDLR, GBP1, PABPC4L, LGALS1, TRAF3IP2, SPON1, ZBTB38, SNX18, SNX15, ATL1, TM9SF2, FOXC1, TNFSF10, TINAGL1, CDC42BPA, CXXC5,
SEPTIN12, GCNT1, SRGN, ERG, DCUN1D1, GIMAP5, FHDC1, MACROD2, PDK2, RAB4A, PLEK, SANBR, DUSP6, CDH23, KMO, AMOT, ZBTB16, CLVS1, SPIRE1, ADGRG5, MAPRE2, RGS12, APLN, MT2A, PDPN,
PLEKHF1, CPXM1, CREBRF, PTPMT1, ARRB1, MKRN3, ADD3, NUCB1, FSIP1, RND3, GUCY1A1, FAM81A, RASSF2, MYO5B, POLL, CUL1, TPD52, TMEM132B, CCL25, LSP1, SH3BGRL3, TNFRSF10A, MCTP2, PMP22, CD163L1,
OR1A1, IDH1, TPM4, PIGB, SNX14, CALHM6, ZMAT3, S100A2, TBK1, PRSS21, EFR3B, RUNX3, STARD4, S100A11, TMOD3, BTG1, CCDC69, NPIPB8, TRPV2, REL, SOCS2, TNFSF14, FAM135A, PLEKHA2, ANXA2,
GOLIM4, FRY, CARD16, BTN3A1, ASPA, NOSIP, NDFIP2, RIOX2, C8orf82, PKD1, DYRK2, SRGAP2, RNF24, CD244, NT5C3B, FRMD4B, TGFB1I1, SLC12A6, NDUFAF2, HERPUD1, TSHZ3, PCMTD1, SAMD9L, FAM3A, CRISPLD1,
WDR35, KLF2, MAP3K8, PLAG1, ERBB4, OPTN, MCCC2, C2CD4B, SAMHD1, GPCPD1, STARD3NL, ABCC8, AHNAK, NOTCH2NLC, PKP1, KLRC1, MLC1, APOBEC3C, C11orf21, LAMA4, LIMA1, BCOR, MAGI1, NXPE3, MB,
CLEC4A, STAT3, RALGAPA2, SPINK2, CCPG1, GBP5, NBPF14, NMI, ITPR1, PRCP, PLP2, PLEKHG3, TMEM151B, LTB, RAPGEF5, PI16, OAF, CPLANE1, ITGB1, KLF6, IL16, ADRB1, CD59, INPP5D, RASGRP1,
MAST4, DUSP9, TMEM266, PRKCH, SLIT3, APOBEC3G, EIF5, RAB3D, DOCK6, LRRFIP1, ABI3, MAP9, CSF2RA, DENND2D, UBASH3B, CPNE5, NOVA1, BIRC3, OR10A2, SNAI2, GSDME, PHTF1, SULF2, DOK6, CHCHD5,
KCNK9, NPHP3, PDIA6, CHRNG, NAP1L2, MSRB3, MAPK8, ST3GAL1, SEMA4A, ENPP4, ITGAM, PRNP, PRMT2, PLXNA2, ST8SIA1, AKR1C1, CORIN, CDIP1, CALM1, OR7C1, AGPAT4, RNF125, YPEL5, AKAP13, ITGA1,
CD300LG, PRDX5, DOCK11, ADGB, BMP2, FAM169A, GIMAP1, ADAM28, TENT5A, GIMAP7, ABCD2, GNPDA2, S1PR1, CCM2, BCL3, SMAP1, MREG, B2M, LMNA, CHRNA5, MS4A6A, PRKAR2A, MGST3, C10orf105, STK4,
OR4N2, AMPD3, RCBTB2, SMIM24, SWAP70, PRKG2, APOBEC3H, STYK1, CTSW, SEMA4D, ABCC11, ANXA6, IL32, MCAM, DDO, WDR41, AACS, KRT86, DMBX1, DSG2, CCR7, SLC6A2, MINDY1, TRIM69, CLDN10,
TNFRSF1B, SUPT3H, TNFSF8, STING1, XPR1, LPAR5, FGD4, UAP1, CLCN2, SMARCA2, SGCB, TSPAN32, UBXN10, PSD3, SORL1, CDC42, HHEX, ORAI1, NMRAL1, ARMH1, BANK1, PDGFRA, MYOM2, GSTK1, PDGFA,
KLRD1, KLHDC2, CABP7, TFEC, MCTP1, MTHFD2, DSTN, SPATA12, P2RX5, AMER2, ORMDL2, GIMAP6, FUT8, CD6, GSTM1, CRYBG3, LATS2, TSC22D3, FAM110C, CMBL, EFHC2, SNAI3, BTN3A3, TULP4, PRSS57,
PCYT1A, APOL4, PLLP, RASD1, FHIT, PCBD1, MOCS2, ZNF85, CD300A, N4BP2L2, HYDIN, SIPA1L1, TNFRSF25, SCN2A, LDLR, SH3BP2, VCL, C3, FAR1, TKTL1, FCGRT, LIPC, GPD1L, CARD8, LIF,
SERPINE2, ERAP1, TMEM120B, NPPC, PLTP, TSPAN2, CD52, FAM111B, TPST2, GALNT3, GOLGA8N, ARHGEF3, TGFB1, NQO1, PLEKHB2, RAB29, LAPTM5, CRIPTO3, PI4K2A, SPPL2A, CUEDC1, CCDC7, ZNF528, CMKLR1, AGTRAP,
CD93, NFATC2, SRI, WDR6, AIM2, TTC39C, TRPS1, ARHGAP42, ANKRD37, TES, IKBIP, CD8B, CD46, GGH, EPHA4, DOCK5, SPTLC2, SDC3, FCRL4, ADGRG7, SKAP2, NRIP3, XIRP2, MVP, PREX1,
SFMBT2, UPP1, C6orf89, CD2, RGS18, PPP6R2, NFKB2, PYDC5, PRRG3, TBC1D4, SP100, DAAM1, NFKB1, CSMD1, CASK, ZNF541, UBXN11, MGAT4A, IFIT3, NLRP1, GOLGA8M, SP140, TMEM223, GALNT2, ARPC1B,
CA5B, OSMR, MINDY4, ENPEP, MDM2, SNCA, IKBKG, HDX, HRH2, UTRN, FCMR, TAGLN2, SLC46A3, HLA-C, NBPF19, GPR160, PARP9, STX7, RBP1, PHLDA1, JUND, SDC1, CYLD, SCN9A, PAQR5,
ZNF618, SOWAHD, NCR3, CCDC141, AMIGO1, S100A10, SLC4A4, CCL1, ASAH1, BHLHE41, TGFBR1, LPAR6, IGFBP4, NCAPG, LOC102724428, HOXC4, ARHGAP18, SLC19A2, IFITM2, IL24, CD226, ARAP2, KLRK1, EIF4E3, GIMAP4,
DOK2, KLF5, GPR183, KCNK17, GUCY1B1, TXK, CX3CR1, IL10RA, TTR, NME7, CCND2, ODAPH, ARMCX1, TFF3, ITM2B, HEATR5A, BCL2A1, MCL1, LRP8, TMBIM1, DENND5A, F11R, ADSS1, GFRAL, CD38,
NETO2, SMIM10L2B, STK38, GPR83, CLEC1B, PTPN6, SELPLG, ENTPD1, CD96, SLC30A4, CYSLTR1, GPR85, DENND6B, SAMSN1, RCAN3, HSD17B2, CD58, KDM4B, ACAA2, HIVEP3, SLC39A10, HBP1, CCR1, HTRA1, TLDC2,
REV3L, BHLHE40, CHRNA6, GIMAP8, CROT, WDR64, ITGB7, TMT1A, EMB, SDCBP, CDC42SE1, TANC2, SLCO3A1, RGS9BP, ABCG2, RLN1, CASP1, CRYBG2, IFI35, STAT4, ABCA5, INPP1, CYB5A, TPT1, HCST,
MTURN, CASP10, DENND4A, IL27RA, GTSF1, TMEM64, CCL13, ISG20, DNAJC12, TXNIP, MAP3K1, PYHIN1, C1orf56, ANTXR2, CCSER2, PTEN, CLBA1, MMRN1, RAB33B, ERC2, JCHAIN, TSPO, APOE, PCNX1, TSPAN13,
IGLL1, CTNND1, SESN1, MT1E, SP140L, MINDY2, GNLY, ITGB8, PHEX, ZNF600, TARM1, MMP15, TC2N, IRF1, ATP2B4, LMO4, FGF9, ZNF33B, TAFA2, CXCR3, TMEM217, TRIB2, GPA33, RIPOR2, LRRD1,
ST6GALNAC3, AMPH, S100Z, CAPN2, ZNF740, CCR2, CALCOCO2, NDFIP1, GLB1L3, TRIM32, HLA-B, PECAM1, ARL6IP5, RASGRP3, CDPF1, YIPF7, OSBPL10, CSF1, SLC44A1, GALNT9, PCDHB11, FRMPD2, PIGF, CHST15, CCDC86,
IL1RAP, SPTSSA, DPF3, S100A4, GPR174, GRHL2, SLAMF1, ZDHHC15, SOAT1, TNFSF9, VSIR, TLX3, LACTB, SERPINB1, EEPD1, PTGIR, ARL4A, SELL, SERF1B, SLC7A8, PKHD1, ODF2L, FBLN2, NUAK2, MEGF6,
GCLM, PON2, TNF, REEP3, PSMB9, ZNF233, ZFHX3, PTPN14, DHX34, NLRC5, VCAN, ID2, EIF1, HSPA1A, ATM, TXNDC15, BMAL1, TPM3, WFDC8, GOLGA8Q, APOBEC3D, NKG7, CCDC194, PXDN, LRRC66,
MMAB, INPP4B, PRCD, KLRG1, PLXNA3, MAML2, KDM5B, BLVRB, RAP1A, PRDM8, MPL, RUNX2, SPOPL, HERPUD2, NSG1, OTULINL, FGD2, AOAH, ANKRD33B, RNF213, SPOCK2, S100A6, TRAF1, GABARAPL1, SLCO1B1,
CCR5, NEXN, STS, SPATS2L, OR1M1, CUX2, S100B, IFTAP, PPM1K, XAF1, PLEKHA1, ZNF462, VSIG10, PTPN20, F3, CNTNAP5, OXNAD1, RNF11, PAOX, CASP4, MEIS2, ANXA4, FGL2, GBP4, ELF4,
TPST1, CTSS, HOXC8, PDILT, SLC4A8, PRICKLE3, CD44, FMO5, PYCARD, NR0B1, DENND10, MAPKBP1, NFKBIA, PTPRE, CCL15, CSTB, RBM47, ATP6V0E1, PRKX, PAG1, MICAL2, FAABTP, PRND, ANKRD12, RXRA,
SLC25A33, SC5D, TMED5, ATXN1, LOXHD1, SLC4A5, IRX3, LFNG, LONP1, ZNF395, NIT2, TTC39B, KCNQ5, PIK3R1, LILRB5, AMIGO2, SEPTIN11, TRMT9B, ITGAX, GPC4, SLC39A4, TTC9, MED8, WHRN, PRR5L,
HLA-E, SEMA3A, ATP10D, FLT1, CISH, CD63, REDIC1, CFH, TRABD2A, CEP126, DNAJC22, CMPK2, A1BG, CALHM1, NRBP2, USP15, OSBPL3, IRF9, DUSP4, CTSO, OSTM1, TIMP3, DTHD1, RRAS2, SNTB1,
SULT1C4, HMOX2, TPK1, PTPN4, SLC2A3, VEGFA, DHRS7, ANGPTL2, ARL14EP, IFNAR2, CD82, ASPH, RBL2, ZNF621, PDGFD, IPCEF1, MYO1F, AKR1C2, FAT1, OMA1, BNC2

Down-regulated or lower (1437):
AADAT, AARS1, ABAT, ABCE1, ABCF1, ABCG1, ABHD10, ABHD12, ABI2, ACD, ACO2, ACOD1, ACOT7, ACSF3, ACSL3, ACTN1, ACTN4, ACVR1B, ADAM33, ADAMTS1, ADAMTS17, ADAMTS19, ADAR, ADGRL1, AFF2,
AFF3, AFG3L2, AGO1, AHCTF1, AHCYL1, AHI1, AJAP1, AK8, AKAP1, AKAP17A, AKR1C1, ALDH1A2, AMDHD2, AMOTL1, AMOTL2, ANAPC1, ANAPC10, ANKHD1, ANKRD11, ANKRD17, ANKRD50, ANLN, ANO6, ANP32A, ANP32B,
ANP32E, ANTXR1, AP1B1, AP2A2, AP2M1, AP5Z1, APBB1IP, APLP2, APPL1, ARF3, ARFGAP2, ARFGEF1, ARGLU1, ARHGAP11A, ARHGAP32, ARHGEF10, ARHGEF17, ARHGEF40, ARHGEF7, ARID1A, ARL4C, ARL5A, ARMC1, ARMC12, ARPP21,
ASF1B, ASPM, ASRGL1, ATAD2, ATG101, ATG4C, ATPAF1, ATXN10, ATXN1L, ATXN7L3B, AUTS2, AXIN2, B3GALNT2, B3GLCT, B4GALT5, BAG2, BAMBI, BAZ1B, BCAT1, BCCIP, BCL11A, BCL11B, BCL6, BCL7A, BCLAF1,
BEND5, BEST3, BFSP2, BIRC5, BMP10, BMPR2, BMS1, BRCA2, BRD2, BRD3, BRD3OS, BRD4, BTBD1, BUB1, BUB1B, BUB3, C17orf67, C1orf21, C1orf35, C1QL3, C6orf120, C9orf40, CALM3, CAMK1D, CAMK2D,
CASC3, CASKIN1, CASP2, CAVIN4, CBFA2T3, CBX1, CBX2, CBX3, CBX4, CBX5, CCAR1, CCAR2, CCDC14, CCDC152, CCDC174, CCDC186, CCDC34, CCDC50, CCDC59, CCDC66, CCDC92, CCNA2, CCNB1, CCNE2, CCNF,
CCNG2, CCNH, CCNI2, CCNK, CCNT2, CCP110, CCR9, CCSAP, CCT6A, CD1B, CD1E, CD28, CD2AP, CD8A, CDC25A, CDC6, CDCA2, CDCA7, CDCA7L, CDCA8, CDK1, CDK19, CDK2AP1, CDK5RAP2, CDK6,
CDKN2A, CDKN2C, CDV3, CENPC, CENPF, CENPI, CENPU, CENPW, CEP128, CEP170, CEP41, CEP55, CEP63, CEP70, CEP78, CETN3, CFAP298, CFAP92, CFAP97, CFDP1, CHAF1A, CHAF1B, CHCHD7, CHD1, CHD3,
CHD4, CHEK1, CHERP, CHRNA3, CHTOP, CILK1, CIRSR, CKAP2L, CKAP5, CLSPN, CMTM8, CNNM3, CNOT9, CNPY3, CNTD1, CNTROB, COL9A3, COPB2, COPRS, COPS3, CORIN, CPAP, CPNE3, CPSF2, CPSF6,
CPT1A, CR2, CREBZF, CSDE1, CSNK1G3, CSNK2B, CSTF2, CSTF2T, CSTF3, CTCF, CTDNEP1, CTDSPL, CTNNAL1, CTNNBL1, CUX1, CWC15, CWC22, CWC27, CWF19L2, CXCL3, CYB5R3, CYFIP2, CYP1B1, CYP2U1, CYRIB,
DAB2, DAB2IP, DACH1, DAPL1, DAZAP1, DBN1, DBNDD2, DCAF1, DCAF16, DCAF5, DCAF6, DCTN1, DCTN2, DDR1, DDX1, DDX11, DDX18, DDX20, DDX23, DDX24, DDX39A, DDX42, DDX46, DDX5, DDX52,
DDX54, DDX56, DEGS2, DEPDC1, DGAT1, DGKE, DGKH, DHFR, DHX15, DHX16, DHX33, DHX9, DIAPH3, DIDO1, DKC1, DLGAP5, DNA2, DNAAF3, DNAAF5, DNAH17, DNAI7, DNAJC21, DNAJC27, DNAJC5, DNAJC9,
DNMBP, DNMT1, DNTT, DNTTIP2, DOT1L, DPEP2, DPM2, DROSHA, DTL, DUT, DVL1, DYM, DYNC1I2, DYNLL2, DYRK1A, E2F1, E2F2, E2F7, E2F8, ECD, ECHDC1, ECI1, ECT2, EED, EEF1AKMT2,
EFNB2, EID2, EIF1AY, EIF2A, EIF2AK1, EIF2B1, EIF3A, EIF3C, EIF3CL, EIF4A3, EIF4G1, EIF4G3, EIF5A2, EIF5B, ELAC2, ELAPOR2, ELAVL4, ELMO1, ELOVL4, ELP4, EME1, ENAH, ENO2, ENOX1, ENOX2,
EP400, EPB41L2, EPHB6, EPHX2, EPRS1, ERBIN, ERGIC1, ERICH1, ESCO2, ESD, ESF1, ETS2, ETV5, ETV6, EWSR1, EXOC5, EXOSC3, EXOSC8, EXOSC9, F13A1, FABP5, FABP6, FAF2, FAH, FAHD2A,
FAM120B, FAM156A, FAM156B, FAM184A, FAM216A, FAM3B, FAM3C, FAM89A, FANCI, FARSA, FBN1, FBRSL1, FBXO11, FBXO25, FBXO43, FBXO5, FBXW7, FCHSD1, FERMT2, FGFBP3, FGFR1, FIP1L1, FKBP5, FLII, FNBP1,
FNIP2, FOXN3, FOXO3B, FRA10AC1, FRAS1, FRMD6, FRZB, FSTL1, FTH1, FUBP1, FXR1, FXYD2, FYB1, FYCO1, FYN, FYRD1, G2E3, GAD2, GADD45A, GADD45GIP1, GALNT15, GATA3, GATC, GCN1, GDF11,
GEMIN4, GEMIN5, GFI1, GFM1, GIGYF2, GINS1, GINS3, GJB2, GKAP1, GLCCI1, GLE1, GLI3, GLIPR1, GLIS2, GLO1, GLOD4, GLP1R, GLRX5, GLUL, GLYAT, GMPS, GNAI1, GNB1, GNL1, GNL2,
GNL3, GNPDA1, GOLGA4, GOLT1A, GOPC, GORASP1, GOT2, GPANK1, GPAT4, GPATCH11, GPATCH4, GPC6, GPR180, GPR26, GPRASP1, GRAP2, GRK3, GRK5, GRPEL1, GSE1, GSK3B, GSPT1, GSPT2, GSTP1, GTF2F2,
GTF2H5, GTPBP4, GTPBP6, GXYLT2, H2AC12, H2AZ2, H2BC3, H2BC4, H3-3B, H3C7, H4C15, HADH, HCFC1, HDAC2, HDAC4, HDGF, HDIP1, HDLBP, HEATR6, HELLS, HHIP, HIC1, HJURP, HLTF, HMGA1,
HMGB1, HMGB2, HMGN2, HMGN5, HMGXB4, HMMR, HNRNPA0, HNRNPA1, HNRNPA2B1, HNRNPA3, HNRNPC, HNRNPD, HNRNPDL, HNRNPH1, HNRNPH3, HNRNPK, HNRNPM, HNRNPR, HNRNPU, HNRNPUL1, HNRNPUL2, HOXA10, HOXA9, HOXB2, HOXB3,
HOXB4, HP1BP3, HPDL, HPS4, HRK, HS6ST2, HSD17B6, HSDL1, HSF2, HSP90AA1, HSP90AB1, HTD2, ICE1, ID3, IDH2, IDH3A, IFI16, IFT54, IFT70A, IGFBP5, IKZF2, IL18BP, IL4, ILF2, ILF3,
INCENP, ING1, ING3, INSIG2, INVS, IPO5, IRAG1, IRAG2, IRS1, IRS2, IRX5, ISOC1, IST1, ITFG2, ITGB5, IWS1, JADE1, JADE3, JAML, JMY, JPH1, KANK4, KAT14, KAT6A, KBTBD11,
KCNH2, KCNN4, KDM2B, KHDRBS1, KHSRP, KIF11, KIF14, KIF15, KIF20A, KIF20B, KIF23, KIF2A, KIF2C, KIF3A, KIF4A, KIF5B, KIT, KLC3, KLHL13, KLHL23, KLHL9, KMT5B, KNL1, KNOP1, KNSTRN,
KPNB1, KRIT1, KRR1, KRT72, KTN1, L3MBTL3, LAMP5, LARP7, LBR, LCK, LCORL, LDAH, LDLR, LEAP2, LEF1, LEO1, LETM1, LHFPL2, LIN52, LIN9, LMNB1, LMO7, LNPK, LRCH1, LRIG3,
LRP6, LRPPRC, LRRC18, LRRC28, LRRC47, LRRC58, LRRCC1, LRRN1, LRTOMT, LTBP3, LUC7L2, LYAR, LYRM7, LYST, LZTFL1, MAB21L1, MACIR, MACROH2A1, MAD2L1, MAGED1, MAGEF1, MAGI3, MAN1A1, MAP10, MAP3K20,
MAP3K7, MAP4K3, MAP4K4, MAP4K5, MAPDA, MAPK1IP1L, MAPK6, MAPKAPK5, MARCHF9, MARCKSL1, MATR3, MBD4, MBNL2, MCM10, MCM3, MCM4, MCM5, MCM6, MCM7, MDC1, MDH2, MDM4, MEA1, MED12, MED12L,
MED14, MED16, MED31, MED4, MEPCE, METAP1, METRN, METTL16, MEX3A, MFAP1, MICU3, MID1IP1, MIS18BP1, MKI67, MLEC, MLF2, MLLT11, MMP24, MNAT1, MND1, MNS1, MOCS1, MPHOSPH10, MPLKIP, MRC2,
MRE11, MRGBP, MRPL3, MRPL51, MRPL9, MRPS5, MSANTD3, MSANTD3-TMEFF1, MSH6, MSL2, MSL3B, MSRB2, MTA3, MTDH, MTERF1, MTHFD1, MTHFD2L, MTREX, MTRFR, MTX3, MX1, MX2, MXD4, MXI1, MYB,
MYEF2, MYH10, MYL6B, MYO15B, MYO1B, MYO7B, N4BP3, NAB1, NACA, NADK2, NAGA, NAMPT, NAP1L1, NAP1L4, NARS1, NASP, NAT10, NAT14, NBPF1, NCAPD2, NCAPD3, NCAPG, NCAPG2, NCAPH, NCKAP1,
NCKIPSD, NCOA1, NCOA6, NDC80, NDUFA10, NDUFA5, NDUFAB1, NDUFAF3, NDUFS6, NECAB1, NEDD1, NEIL3, NEK2, NELFB, NETO1, NFATC1, NFYA, NGLY1, NINL, NIPBL, NISCH, NKAP, NKD2, NKX2-1, NLE1,
NLGN1, NME4, NOAZFP, NOG, NOL11, NOL4L, NOL7, NOLC1, NOM1, NONO, NOP14, NOP58, NOP9, NOTCH3, NPNT, NPPC, NRDC, NREP, NSFL1C, NSRP1, NSUN5, NUCB2, NUCKS1, NUDT4, NUF2,
NUFIP1, NUP107, NUP133, NUP50, NUP58, NUP85, NUP93, NUSAP1, OGA, OR10R2, OR13A1, OSBPL11, OSBPL5, OVCH1, OXCT1, OXSR1, P2RX1, P3R3URF-PIK3R3, PA2G4, PABIR2, PABPC4, PACC1, PAF1, PAICS, PALD1,
PALLD, PALM2AKAP2, PALS2, PAPSS1, PAQR4, PARD3, PARL, PARP1, PAWR, PAX8, PAXIP1, PBK, PBRM1, PCBP2, PCDH10, PCDH9, PCDHGA1, PCGF5, PCM1, PCMTD2, PDCD11, PDE4D, PDPR, PDS5A, PDS5B,
PDXDC1, PELI2, PELP1, PEX5, PGM2L1, PHACTR2, PHAX, PHC2, PHF13, PHF14, PHF2, PHF20L1, PHF3, PHGDH, PHLPP1, PHRF1, PI4KA, PIAS1, PIGL, PIGZ, PIK3R3, PITPNA, PITPNM2, PITRM1, PJVK,
PKIA, PKN2, PKNOX2, PKP4, PLAGL1, PLB1, PLCB4, PLCG1, PLCL1, PLEKHG1, PLK4, PLPP6, PMEPA1, PMFBP1, PNN, PNPO, POF1B, POLA2, POLD3, POLDIP2, POLE3, POLR2E, PON1, POTEF, POU2AF1,
POU3F2, PPA2, PPFIA1, PPHLN1, PPIF, PPIG, PPIL4, PPM1G, PPM1L, PPP1R12A, PPP1R13B, PPP1R9A, PPP2R1A, PPP2R3B, PPP2R5C, PPP2R5E, PPP4R3A, PPRC1, PRC1, PRKCI, PRKD3, PRMT7, PROSER1, PRP4K, PRPF19,
PRPF38A, PRPF38B, PRPF39, PRPF40A, PRPS1L1, PRR11, PRRC1, PRTG, PRXL2A, PSAT1, PSIP1, PSMB2, PSMD1, PSMD2, PSME3IP1, PSPC1, PTBP1, PTBP2, PTCD3, PTCRA, PTER, PTMA, PTMS, PTP4A2, PTPN11,
PTPN12, PTPN2, PTPN3, PTPRD, PTPRF, PTTG1, PUF60, PUS7L, PXYLP1, PYDC1, PYGO1, QKI, QSER1, R3HDM1, R3HDM2, RAB21, RAB23, RAB33B, RAB3IP, RABEP1, RABEPK, RAD21, RAD23B, RAD50, RAD51AP1,
RAG1, RAG2, RALGPS2, RANBP1, RANGAP1, RBBP4, RBBP6, RBBP8, RBCK1, RBM10, RBM12, RBM15, RBM15B, RBM17, RBM28, RBM3, RBM8A, RBMX, RBMX2, RCAN1, RCCD1, RCN1, RCOR1, RCOR3, RDM1,
REPIN1, REPS1, REXO4, RFC3, RFWD3, RFX5, RGMA, RGPD1, RGS5, RHOQ, RHOU, RIC8B, RIMBP3B, RIMS3, RING1, RLF, RMDN2, RMND5A, RNASE7, RNASEH1, RNASEH2A, RNASEH2B, RNASEH2C, RNF187, RNF214,
RNF40, RNPS1, RORB, RORC, RPAP3, RPL22L1, RPRD2, RPUSD2, RRAGD, RRM1, RRM2, RRP1B, RSRC1, RSRC2, RSU1, RTF1, RTF2, RTL10, RTRAF, RUBCNL, RUMY1, RUMY4, RUNX1, RUSC1, RUVBL1,
SAAL1, SACK1D, SAE1, SAFB2, SAMD1, SAP130, SAR1A, SARDH, SART3, SATB1, SAYSD1, SCAF8, SCG2, SCHIP1, SCN7A, SCRN1, SDHA, SEC16A, SEC22B, SEC63, SENP1, SEPHS1, SEPTIN6, SEPTIN8, SERBP1,
SERP1, SERTAD4, SESTD1, SET, SETD1B, SETD6, SF3A1, SF3A2, SF3A3, SF3B1, SF3B2, SFMBT1, SFPQ, SFXN2, SGO1, SGO2, SH2D1A, SH3GL3, SH3GLB2, SH3KBP1, SH3TC1, SHANK1, SHB, SHMT2, SHQ1,
SHROOM1, SIN3A, SINHCAF, SKA2, SKA3, SKAP1, SKOR1, SLC12A7, SLC16A10, SLC19A1, SLC1A4, SLC25A21, SLC25A46, SLC29A1, SLC35A3, SLC35E2B, SLC37A4, SLC39A7, SLC6A20, SLC7A3, SLFN11, SLFN13, SLFN5, SLIT3, SMAD1,
SMAD3, SMARCA4, SMARCAD1, SMARCB1, SMARCC1, SMARCC2, SMARCE1, SMC1A, SMC3, SMC4, SMC5, SMIM41, SMIM44, SMNDC1, SMPD3, SNAPC1, SNRNP200, SNRNP48, SNRNP70, SNRPC, SNRPD2, SNRPD3, SNRPN, SNW1, SNX2,
SOBP, SOCS4, SOCS6, SON, SOX12, SOX4, SOX5, SPART, SPC25, SPDL1, SPEF2, SPNS1, SPNS2, SPPL3, SPTY2D1, SRC, SREBF1, SREK1, SRPK1, SRPK2, SRRM1, SRRM2, SRRT, SRSF1, SRSF10,
SRSF11, SRSF3, SRSF7, SSBP2, SSRP1, SSU72, SSX2IP, ST13, ST3GAL6, ST8SIA2, STAG2, STAM, STAU1, STAU2, STK25, STK38L, STMN1, STRADB, STRBP, STRN, STX18, STXBP1, STXBP5, SUDS3, SUPT16H,
SUPT5H, SURF2, SUZ12, SVBP, SYF2, SYK, SYNCRIP, SYT7, TAF3, TAF4, TAF5, TANC1, TAOK3, TARS1, TASP1, TATDN3, TBC1D1, TBC1D15, TBC1D19, TBC1D8, TBL1X, TCEA3, TCEAL4, TCERG1, TCF12,
TCF7L1, TCF7L2, TCFL5, TCOF1, TDP1, TEDC2, TEF, TEX14, TFCP2, TFDP2, TGIF1, THAP5, THEMIS, THNSL1, THOC2, THRAP3, THUMPD1, THUMPD3, TIA1, TIMCC, TIMELESS, TIMM10, TIMM23B, TIMP2, TIPIN,
TLCD3A, TLE3, TLK1, TMA16, TMED8, TMEM131L, TMEM184A, TMEM200B, TMEM237, TMEM26, TMOD1, TMPO, TNFAIP3, TNIK, TNKS, TNPO2, TNPO3, TNRC6C, TNXB, TOP1, TOP1MT, TOP2A, TOP2B, TOPBP1, TOPORS,
TOX, TP53BP2, TPBG, TPGS2, TPX2, TRA2B, TRAM2, TRAP1, TRIB3, TRIM14, TRIM24, TRIM25, TRIM59, TRIM9, TRMU, TRO, TSC22D1, TSLIG3B, TSPAN5, TSR1, TSR2, TTC17, TTC3, TTC32, TTC4,
TTC7A, TTF1, TTI1, TTK, TTLL4, TUBA1C, TUBB, TXNL4A, U2AF1, U2SURP, UBA5, UBE2E1, UBE2E2, UBE2G2, UBE2I, UBE2R2, UBE2S, UBE2V2, UBE3A, UBN1, UBR7, UBTF, UCHL5, UCK2, UEVLD,
UHRF1, ULK1, ULK3, UMODL1, UPF1, URI1, URM1, USP1, USP14, USP22, USP24, USP3, USP44, USP5, USP51, USP7, UST, UTP11, UTP15, UTP3, UVRAG, VANGL1, VARS1, VASH2, VDAC2,
VEGFB, VIL1, VPS4A, VPS4B, VRK1, WAC, WASHC2A, WBP11, WDHD1, WDR33, WDR36, WDR4, WDR5, WDR55, WDR7, WDR77, WEE1, WIPI2, WIZ, WNK2, WNT5A, WRN, WWTR1, XCL1, XRCC5,
XRCC6, XRN2, YJU2B, YLPM1, YPEL4, YTHDC1, YY1, ZBED3, ZBED4, ZBTB10, ZBTB2, ZBTB35, ZBTB39, ZBTB40, ZBTB7C, ZC3H11A, ZC3H13, ZCCHC2, ZDHHC8, ZEB1, ZFP36L1, ZFP37, ZFP91, ZFPM2, ZFR,
ZHX1, ZIC2, ZMAT2, ZNF100, ZNF101, ZNF107, ZNF117, ZNF142, ZNF148, ZNF22, ZNF257, ZNF280D, ZNF281, ZNF318, ZNF326, ZNF362, ZNF367, ZNF423, ZNF428, ZNF438, ZNF48, ZNF507, ZNF512, ZNF521, ZNF592,
ZNF608, ZNF664, ZNF704, ZNF711, ZNF782, ZNF830, ZNRF1, ZRANB2, ZRSR2, ZWILCH, ZWINT, ZZZ3
